GSE128730 0 V 5 NERATINIB HUMAN
Homo sapiens, Enrichr library RummaGEO DrugPerturbations 2025

Study: GSE128730
Set type: genes differentially expressed after treatment with a drug or compound
Resource: https://rummageo.com/

Up-regulated or higher (1323):
PFDN5, SPHK1, SUSD5, CERS1, MMP15, SPIRE1, OPHN1, PM20D2, TM7SF2, CDH2, SLC16A5, IFI35, ANKRD6, FAM241B, MRM3, FAM8A1, PNMA8A, IGDCC4, TPPP, NAT14, RNASEK, RFTN1, KANSL3, SULT4A1, FGF12,
POLR1B, KCTD20, HPDL, HLA-B, RIMKLB, PXK, STAG3, RIMS3, EXTL2, MYO1E, USP19, NT5E, CHAC1, PROS1, NAAA, AXL, ABCA3, PDPR, PLAC8, SH3BP5L, EXOC7, PPP1R14A, DESI2, GTPBP2, RAB26,
TMPRSS4, GBE1, CMTM4, ALDH3B1, FHOD1, CELF2, SCN4B, MXI1, ING5, NRBF2, RNPS1, MVP, BEX2, RNF123, COL1A1, MBIP, GOLGA3, TMEM43, SOAT1, MTO1, CHRNB1, TIMM44, GAA, STING1, GRK6,
INPP5K, GNS, ZNF512B, RAB3IL1, SYCE2, PODXL, AZIN2, ENTPD1, LOC102724560, PLCD1, CARMIL2, SEZ6L2, SNU13, RNF157, FEZ2, AK1, PTPN21, ESD, SERPING1, WDR48, SYCP2, CREB3L2, ARF4, FUOM, NME4,
POU4F1, ALKBH2, NXPH4, FCHO1, MTDH, FIG4, PSMF1, EPOR, TUBB4A, FYCO1, SIM1, GIPC3, STARD8, DPH1, NYNRIN, FBXO27, IFT140, BRF2, PHF7, CFLAR, RETREG2, GTPBP4, SHARPIN, SARS1, RNMT,
ACTN1, AJUBA, TTLL7, TAF2, ZNF280A, RAP1GAP2, PRDX3, DENND5A, ZYX, ZHX3, LYRM2, ASNS, DYSF, SLC16A1, CLEC11A, AFG3L2, SIDT2, PAPSS2, PCDHB5, PCBD1, FNDC3A, HSD3B7, ATP6V1C1, NCR3LG1, ZCCHC24,
GFER, PARP6, RGS3, NDUFB10, DENND2A, KHK, MCFD2, ZNF578, TMEM131, PRSS16, CERCAM, KCNAB2, PXDC1, TUBB6, MUSK, CD40, ULBP1, NFATC3, RSPO4, SPATA20, VLDLR, PIEZO2, SCARB2, DCAF12L2, GPT,
HAND2, DHDDS, SEMA6B, CLU, AHRR, ETV5, SNAP91, ACOD1, TMEM14B, ZNF48, ZFAND3, DAGLB, NOB1, MEIOC, RBM5, ACSL4, CCDC102A, FMN2, GPRIN1, CTSF, RRAS, C19orf81, RASSF2, BAIAP2L2, ADCY7,
PFKP, TNNT1, AKT3, SFTPA2, DNAJC5G, TWF2, PLCB4, IGFBP3, GAS6, GLT8D2, ANK2, GFOD1, SSC5D, NUDT3, BDNF, USP25, PDLIM3, MLST8, TCP11, DCAF12L1, EMC6, ZNF585B, DNPEP, MTHFD2, NPY,
THOC6, FGF5, MICU1, PTPRS, PCCB, CAMKK2, SLC22A15, FMNL1, NABP1, BEGAIN, SLC35A1, TMEM263, RBP7, ESYT1, ZNF251, MYOM3, RNASE4, ATP5F1C, NMRAL1, LIMS2, PPARD, ZFP82, SHISA9, NUTF2, CASP4,
ZNF454, TMEM150C, BNIP3, PTPRM, RPS10, FKBPL, NCBP3, GNAI2, PTPN11, AP1G1, PCOLCE, NOL3, OCEL1, PPM1H, CRBN, ANKFY1, MYADM, ACBD7, HAPSTR1, UBALD2, SH3PXD2A, BARHL2, COPS5, YIPF6, CTSB,
GOLT1A, CREB3L1, SPSB3, CLSTN1, SEC24C, FGF13, PARP3, TNFSF9, BMP2K, ZNF566, TNFSF12, ARHGEF28, IQSEC3, POLR2C, ZCCHC8, ARHGAP31, RNF170, FBN3, RTCA, ACADS, ECM1, HPCAL1, INTS6, RND2, ZNF768,
PGM3, CNTFR, CYB5R4, TIMP2, ARL2BP, UGCG, LRCOL1, RNF216, ZFYVE9, TYMS, NCAPG, TUBGCP2, SEC22B, IL27RA, TCF15, WDR81, PRSS33, SUPT4H1, DRC4, CHST3, CNTROB, KCNJ11, EIF1B, TRAP1, PHF11,
P2RX4, ARHGEF2, TH, TATDN1, TBX2, IFI27, TSC2, PRDM4, HEG1, MMS19, PRMT2, FOXL2, LRRC8E, NEXN, EBI3, MARS1, ZP3, KBTBD11, NANOS3, NPHP1, TTC28, TIMP1, CACNA1H, EBF4, DOCK3,
SNAPC1, CDT1, IFITM2, AMFR, PTMS, GPR143, MOCS1, CES2, ACBD5, ZSCAN18, DEGS1, CUL5, DBNDD2, POTEF, COPG1, NECAB1, LRP10, DENND5B, DPYSL4, TXNRD2, SERPINH1, LRRC4B, IL12RB2, ATG9B, BMS1,
TMEM185B, HERPUD1, NT5C, DPH3, SCN8A, MRPL13, GATD3, SYNGR1, RTN4RL2, SPDL1, ADARB1, PPP1R11, GLYR1, WDR47, SOCS3, INHBE, HLA-A, EMP3, GMNN, SLC2A3, MYL6, ADCY5, LRRC75A, ZIC5, ZBTB10,
BBC3, IGFBPL1, SH2B3, CTCFL, LRRFIP2, CALCOCO2, SMIM29, ENO3, CFH, NDST2, PVR, ITPR3, GFPT1, MRPS5, CHN1, SLC35A3, VPS36, CAMK2G, ADGRE1, SOX12, VSIG2, LTBP3, TNFRSF12A, IRAK3, CKB,
POU6F1, RNF187, SLC1A5, ARC, COX20, HOXC10, ZCCHC14, BIN1, ARL6IP1, NES, CLCN7, IGSF11, ELOVL3, RPS14, FTO, FBXW4, GOLGA7, SALL2, ANXA6, GPR27, HSPA13, SYDE1, JRK, UBE2J1, USP2,
CALM3, NRSN2, C6orf89, CENPB, NMNAT2, TNS1, LMAN2L, CEBPG, MRE11, CPE, PTK7, CTDSP2, PHF19, MELTF, EHD2, FBXL7, TPM1, NPTXR, IMPDH2, DNAJC6, GMDS, LZTS3, QRICH2, FZD2, ZNF677,
CHRDL1, ELMOD1, OPTN, SPINK5, RPL29, OXTR, VPS4A, SH3RF3, TLCD4, RPS6KL1, AFF3, NHERF2, PPM1M, RPL30, PEA15, ADGRA2, STOM, ZNF706, FILIP1L, GADD45B, PLD3, ATP8B2, IL18, AGBL5, SGSH,
GARS1, SLC6A17, SLC12A4, MSRB3, RIPK1, VAT1, MRPL30, FAM78A, MED11, FNBP1, QARS1, SLITRK5, RPL3, KIFC3, FLYWCH1, COL6A2, PAFAH1B1, ZNF514, CYB5D2, REXO2, FOXD3, MSLN, CITED2, ADGRL1, MRPS16,
ECI2, CTNS, ZFPM2, NAP1L3, ATP5MC2, ITGA2B, MAP1LC3B, RPL14, SMCO4, RNF41, DEF6, RNF149, OLFM2, PRDM13, DMKN, MCUR1, KIF26A, TRIO, CSPG4, GPT2, IL36R, ITM2C, NEGR1, ARHGAP44, ZNF517,
PLEKHA2, XPOT, UBE2G1, CCDC92, STXBP1, MGAT4B, IL32, RRAGD, BMP8B, SYNE3, CARHSP1, PIKFYVE, WRNIP1, PWP1, EVI5L, RPL7, ZDHHC7, B4GALNT1, GFRA1, VASN, PIK3CB, TPD52L2, LYRM4, TRAM2, TRIB3,
QPRT, AP3M2, LMF1, CEP135, RYR1, EDNRB, PYGB, DDAH1, CLUH, XRRA1, CHRAC1, RPSA, ERVMER34-1, ITFG1, PHKB, MPG, BRSK2, SSH1, STK25, CAMTA2, HLA-DMA, COQ10A, C8orf82, TTL, PALM,
TMEM179B, GPC6, SNX29, ARL2, NEK3, ZNF7, AXIN1, GLT8D1, APOE, PNMA1, SLC25A37, PIK3AP1, HLA-DQB2, PKN1, GDPD5, FOXD1, MX2, PTEN, CCDC106, SEPTIN3, DBNDD1, GLYATL2, AP5S1, CHMP4C, ECI1,
ZNF589, PLVAP, CHMP1A, NOL7, PGAM5, MAGEL2, ANKRD33B, STAU2, CDK2AP2, USP35, ZFP90, MORN4, TUBB2B, MEIS3, SLC7A11, DOK4, TCEA3, CDC37, ATG16L2, IKBIP, SLC7A6OS, ZBTB4, MPST, ZNF431, TTBK2,
AJM1, MRC2, STBD1, DPY19L3, WARS1, DPH5, C16orf96, CDKN2C, TMEM129, TRABD2A, DARS1, ZNF699, ATP2A3, IL31RA, CTU2, RNF10, TBC1D9, BTG3, COCH, BLTP3A, DCHS1, SYNGR3, RGS10, BHLHA15, DDX19B,
EPN2, MXRA8, SNRPN, CCNDBP1, ANO4, ANKRD13A, TEAD1, APBB1IP, CDIPT, IKBKB, ATP6V0E2, DCTN2, FLII, DNAJA3, HCN4, PTP4A3, SLC35F6, SYT7, THBS3, LTBP4, ARHGEF17, SHANK1, OXNAD1, OTOP2, IL7R,
FUT4, FOXJ2, CAMK2B, ANKLE1, FKBP9, ABTB1, HAGH, TRAPPC9, FAM216A, GFI1, AP2M1, FBLN2, LHPP, ZNF607, SCNN1D, SRGN, SHMT2, RPL15, NPRL3, UBE2H, ARIH2, ATP10A, CELSR3, FHAD1, NSD2,
P4HTM, MGLL, TRIM65, CNTNAP1, SERPINA5, GLOD4, HSD11B1L, ZNF621, ADAMTSL5, ABCB1, PTH1R, ADAMTS2, TMEM14C, TGFB1I1, RUSC2, CPNE2, HLA-C, CREB5, KLHL14, GLMP, PRNP, SNPH, CKAP4, NQO1, CHCHD1,
NCF2, CDC16, LEPROT, SQSTM1, FNTA, ALDH5A1, ADAMTSL3, ZKSCAN8, SPARC, TNXB, DZIP1, METTL4, CT45A10, ERGIC1, BAG2, CLMP, HS3ST3A1, MRPS35, DDIT3, INPPL1, PEBP1, INPP5J, FBXO17, HDAC5, DHRS1,
ARF1, EPDR1, TXNRD1, RHOC, TUB, CORO1C, SMAP1, APBB2, CRIM1, ADCY9, CCNY, ZNF354C, RAP1GDS1, MAP3K15, ASH2L, PLCD3, FAM168A, GAB2, RAB11FIP1, CNOT11, SLC20A2, YWHAE, GADD45A, DAPK1, MAP3K12,
PLTP, CRK, BKGD, VASH1, YARS1, MACROD1, TBC1D24, HSD17B14, SHISA5, CD68, SLC26A11, SEC22C, UCP2, IFFO1, COMT, CARS1, C12orf75, UQCRC1, RAB15, GLIS2, ZEB2, ZNF205, LEMD2, ZNF730, HCFC1R1,
DES, SLFN11, GNAL, BCKDK, ARLN, YBX2, BNC1, GATA2, SCN4A, OXA1L, ADGRL2, SLC6A4, GALNS, TCTN1, LLGL1, SYNGR2, RAB32, GGT7, ROBO3, IPO5, FBLN7, REC8, RPP25, ATP5PB, ZNF671,
STX2, NLRP2B, SORBS3, OBSCN, KATNIP, YIPF3, AMOTL2, TCTA, SLC25A3, FOLR2, TTC7B, VPS53, PBLD, RIPOR1, PLA2G15, ALAS1, HOOK3, SHC1, CEP170, IGF2BP2, PTPN4, INHBB, ATF4, EPHX2, CNBP,
CEP20, VDAC3, APEH, DKK3, POGLUT3, JDP2, NBPF26, USP38, TSPAN9, CECR2, SLC29A2, ABCC9, SRRM2, DAG1, ZNF496, RASSF1, ADAMTS1, MVD, PLPBP, TMEM177, RBM24, ZNF714, RPL31, UBL3, ABHD14B,
SLC66A3, DLC1, GSTM3, AEBP1, ZNF528, QNG1, KCTD4, ACAD9, SECISBP2L, FHIT, DUSP3, TSHZ3, NKX6-1, SERPINE1, ITGA5, ZNF239, RRM2B, MTHFD1L, GPAT4, CYSTM1, MYBL1, TNFRSF6B, OSBPL6, TRO, TRPM4,
ZFP41, HEATR5A, ST3GAL3, ELFN1, POLR1H, KHNYN, DUSP12, GRTP1, EFEMP2, MYRF, SLC71A1, RNF19A, PHYHD1, RBL2, PTDSS1, ALG1, PARVG, CMTM3, SLC43A1, NNMT, F7, DNAAF9, GRN, GPC3, CEP192,
MARVELD1, RASA3, DAGLA, PDLIM2, FAT4, PAX8, ISYNA1, DZIP3, CSRP1, CSNK1A1, PDGFRB, GABRA5, PIANP, TPD52, GRAMD1B, RAPGEF2, MYL9, LOXL2, USP53, EPB41L5, SEPHS2, NCOA2, TK2, CEP164, TDRD5,
RBCK1, PRR36, ZNF16, VKORC1, MICOS13, CDIP1, RHOBTB3, AARS1, RAB11FIP3, SCARB1, C8orf33, VAMP2, ZFP3, MAF1, ETS1, UNC50, SCFD1, GALNT17, TGFB1, HOXC8, HMGN4, ASXL1, CYFIP2, PITPNA, CSKMT,
AMPD2, MMP24OS, GMPR, MLF2, B4GAT1, WIPF1, ANKMY2, MRAS, PYCR1, MLF1, ENDOD1, WDR25, PCNX4, EIF4EBP1, ZSCAN30, FXR2, JADE1, PRAME, KCTD5, SNAI1, STK32C, GNB4, RABGGTB, EAF1, NIP7,
CHPT1, PODXL2, UAP1, MYPN, DAW1, LIMCH1, DR1, RHOA, EGLN1, ABHD4, FAHD2A, KDELR3, PTPRJ, RBMS3, RACK1, TBC1D1, RAB3B, FAM133A, RPL10A, ZNF33B, CALCOCO1, PKIG, PPP2CB, SPACA9, SNX15,
SLC1A4, ZNF667, MAEA, ADAMTS10, FGFR1, CYLD, PDCD6IP, MLH1, FBH1, GPR176, CNRIP1, LAYN, STC2, TPM2, MCM4, CDC42BPA, C6orf62, MAPT, DNM2, DHX38, CLEC16A, DCLRE1B, CAMK2D, ADAM9, S1PR1,
NAGA, ATXN2L, TMEM115, LMNB2, KCNQ5, KLF6, MXD4, ZNF521, PRR13, RET, SS18, TMT1B, ERICH5, HOXB2, CCNI, ANKRD1, LGALS1, PPP1R15A, FGFR4, KAT2B, GPSM1, ARHGEF25, RAB5B, SLC17A5, CFAP47,
MYO3A, CTTN, SNRPC, GOT2, LONP1, SENP6, SEPTIN10, METRN, CZIB, SAMD4A, HGSNAT, FARS2, SEH1L, CFAP251, SEC14L1, DIPK1B, PDXDC1, HECW1, UQCC1, STARD7, DDHD2, C3orf18, FAM43B, EPHX1, CYTH3,
GNPTG, SECISBP2, EEIG2, SCCPDH, GCA, ZDHHC1, ERLIN2, MED30, PLPPR2, CDH4, SMARCD3, MID1IP1, FBXL5, DLX4, MAP4, C8orf58, DAD1, CAMKK1, WASHC2A, TBX18, MTFR1, L3MBTL4, DRAM1, MBNL2, TRAF7,
NLGN2, RANBP10, PSAT1, HEATR3, MDGA2, BEND7, TRIM59, WNT3, STUB1, WNK4, SMURF2, MPRIP, SH3GLB1, RGS14, RBM11, PKN3, OGFRL1, PAX2, COMMD5, SNX7, SCN1B, MATN2, IARS1, LOXL1, GAMT,
DMRT3, ZMYND11, SIKE1, RPS29, CNIH1, NSMF, M1AP, MAK16, CPZ, DPP7, ARRB2, MYO16, EFNB3, HEATR6, FBXO25, PREX1, HOXC6, TRIM55, AFF1, PXMP4, SERPINB1, GPX3, TACC1, TMEM42, CSH2,
ZSCAN12, SSR1, RHOQ, GMPR2, SDHD, E2F4, SOX1, SYT17, RGS12, BOK, NFATC4, SUMF1, ELOVL2, DMTN, ASPNAT, ACSF3, MYEF2, ARHGEF10, RAB6B, CNMD, PCK2, GSTM2, EXT1, CRY1, VPS35,
DIP2C, GPSM3, CYB5R1, SERPINB6, RTN4RL1, GNAO1, TRIM44, LARP4B, EEF1E1, SLC33A2, OR2W3, SLC39A14, NUMBL, TRIML2, CD63, IQCB1, HKDC1, UBTD1, RARS2, GRSF1, DYNC1LI2, COX7A2L, CATSPERZ, MAPRE2, COA5,
ALDH1L2, DUSP22, RSPH3, TSPYL5, TMEM200B, H1-0, C6orf47, VCL, ADAMTS6, NOA1, ZFAND2A, ADD1, SPMIP4, ZZEF1, SLC25A23, ST3GAL2, ADAMTSL4, FLYWCH2, FSTL3, FHL2, MCAM, EGFL7, FBRS, ESAM, SNX14,
ACTR1B, GPX1, TGFBR3, EGR2, ZNF75A, JAZF1, PCBP4, ERBB3, PHGDH, BTN2A2, RNPEPL1, CSGALNACT2, ANKRD27, FSTL1, PSMD9, FERMT2, C19orf12, ZNF114, PAQR4, IP6K1, MAGI1, KATNB1, PTPRN2, PTK2, TMEM65,
PPP3CA, SNTB1, POLR2B, PSRC1, DTNBP1, GTF3A, CRTAP, ERFE, GALK1, ARL10, DVL2, PDHB, ZFYVE19, DNPH1, PNMA3, TUBB2A, RPLP0, TCEA1, NGRN, HIPK1, TLE2, MCF2L, SLC35F2

Down-regulated or lower (1341):
SRPK2, CGN, C1orf116, LMO7, CMTM7, POLA2, SLC20A1, PKP2, AKT1, FMNL3, NPLOC4, ERMP1, CPT1B, PLBD1, CDC42SE1, NENF, GPX4, LYNX1, TTLL12, CHAF1A, BICD1, AGR2, FARSA, PSME4, SYNJ1,
ZBED5, YBX1, ZNF608, POLR2J, RAB31, RNASE12, MIGA2, PLEKHA6, ZFP36, E2F8, LOC102724428, BLCAP, USP20, AHR, CYP2S1, LSR, ANKRD52, IRF1, KRT6C, APLP2, CENPF, B2M, PTK2B, WWOX, ARRDC3,
SH3BP1, HTRA3, TUBG1, THOP1, SOX9, FIGNL1, ELL2, EVPL, CHMP4B, EIF4EBP2, MICALL1, UQCRQ, ETS2, UPK3B, SH3BP4, TRA2A, TTYH3, GJB5, MAML1, COL16A1, NID1, ARHGEF40, NUP107, SQLE, RANBP6,
SCGB3A2, NHS, PGAP2, PEDS1, ZNF703, CIZ1, RBM4, SLCO1B3, KCNN4, BPNT2, RNASE3, DLL1, SUSD6, TBC1D3I, SLC4A7, NUP43, PRKD2, LOXL4, SLC37A2, EHD3, LZTS1, TACSTD2, RPS6KA5, TNS3, NAPSA,
FZD5, PLXNA2, SEC13, ZCCHC2, LAMB3, EWSR1, GPRC5A, ZBED4, SND1, DDX3Y, GLE1, SDF2, DCAF12, NDUFA12, BDKRB2, MMAB, NCKAP5, HAS3, LRIG3, PRKCH, GALNT5, SMG7, TCERG1, IVL, CALHM6,
CCM2, CNKSR2, INAFM2, CD9, ACSL5, PML, LYPD1, TANC2, SLC22A5, BLTP2, OLFML2A, PLAU, STRIP2, FSCN1, BRD3, DDX56, RPL23A, SSH3, KLHDC3, EPCAM, JAG2, PCDHGB6, E2F7, COL8A1, MARK2,
LAPTM5, FOXO3, TRERF1, TOX4, CCDC33, PRPF4, CDC42BPG, SEC14L2, EFS, LAMB1, DAAM1, RBBP8NL, PDXK, BRD1, FHDC1, GSDMC, SELENON, HTR7, PRCC, NFKBIZ, ANAPC2, MPG, MALSU1, IRF3, SNRPA1,
TP53I11, KDM1A, RANBP1, NMI, RFWD3, SOX7, RAB34, MSX2, MTSS1, TMCC3, FOXA1, CDPF1, INSIG1, MTFR2, PLEKHG3, PRRT3, FBL, SUN2, CLPTM1, GGCT, NGEF, CFH, CDCA5, TBC1D2, FAXC,
NOTCH1, AREL1, TSHZ1, SLPI, TJP2, ERH, NLGN4X, SLTM, HMGCR, GIT1, NYAP2, HR, NIT2, IGF1R, CDKN2AIP, ERAP1, POU2AF2, CXADR, MRI1, SH3RF2, CARD11, ELF3, ATXN7L3B, FAT1, COX6B1,
CCDC97, ZNF704, CMPK2, KRT6A, SLC30A1, ST3GAL1, HOXB3, ADAM8, EIF2B5, CDK6, SLC12A7, FOXA2, SEMA5A, BLM, IKZF2, FBLN1, FAM120A, ZER1, VPS72, PMPCB, MTMR14, KANSL1L, PHLDB2, EFEMP1, PDLIM1,
BIK, KIAA1671, SLC27A4, OSBPL3, LRRC8A, ZBTB11, PEX19, CNTNAP2, POLR2J3, TNFSF15, IPO9, CACHD1, LOC102724023, TNFAIP3, TRIM28, KCNJ15, DOCK2, EPHA2, RALGAPA2, SPOUT1, GRK2, DHX34, SOCS2, CHEK2, ARHGAP42,
NOL6, LTBP1, MADD, MON1B, PCNX3, AUTS2, CXCL3, RRAGA, TSKU, VAV2, PYGO2, GPD2, PRPF40A, FLRT3, TRIB2, PTPN13, GOLGA2, KIAA1614, KARS1, PHACTR3, GID8, DLX2, TXLNG, HOOK2, ZGPAT,
YWHAG, GPRIN1, SH3GL1, VEGFC, CDH15, TMEM101, PRG2, TNIP1, NOTCH3, BLMH, NKRF, ZNF586, TEF, COL1A2, HACD4, LPAR1, HCAR1, CRABP2, IL4R, ITGA2, VPS37B, COL4A5, TRRAP, CDH13, ELAVL2,
TFRC, S100A10, PRKCA, ADGRA3, PSD3, TGIF2, PDCD10, CAMK1, TCOF1, SIX4, NFE2L3, KRT9, UQCR11, ARMC10, CA2, CD274, PLEKHG4B, ARHGDIB, SLC25A13, NCOA7, TOR3A, UHRF2, HDAC1, TSPAN6, ARHGEF3,
SIPA1L1, CMIP, TFG, MYO9B, MISP, MMACHC, DOLPP1, MCM7, RFX7, FOXC1, POMZP3, SUCO, C1QTNF6, SYNRG, STARD4, DDX39A, COPS6, MRPL21, NOL8, HRNR, HAUS1, BCL2L11, ZNF286A, ADAM15, CNOT9,
ADAR, LYPD3, CERK, PSMD11, NOC2L, C1QTNF1, GTF3C5, SORL1, SRC, DNPEP, PON2, TGM2, CIB2, KIAA0040, GTF3C2, APOBEC3B, TNFAIP8, RPS6KA2, CKMT1B, PRPF38B, MFAP2, GPR161, AMIGO2, DUSP10, FZR1,
GFPT2, CBX6, ATP8B1, TOPBP1, S100A2, RABGAP1L, PCSK5, PSMC2, OGDH, PSMB4, CCDC71L, NKX1-2, IFI30, RHOD, RBP1, MYO1B, CTSC, CPAP, MARVELD3, NRG4, SPATS2L, FZD9, PHLDA1, ATP5PO, MAPK13,
BAZ2B, JCAD, SIPA1L2, CCT6A, MIMS2, MMP2, FBXO32, PSMA2, ZNF107, RPUSD3, RALY, SAA2, PTPN3, XDH, THRB, HUNK, DTX4, CD82, SLC31A2, FGD6, ACACA, NUP188, ARHGAP26, DCBLD2, RPS4Y1,
IL1RAP, MLLT3, PPARG, E2F3, CTSS, RFX3, SDK1, ARF5, AP1S3, DTL, MYH14, MIDN, TNS4, MAF, ABLIM1, AP1S1, EMC3, COL22A1, TNFAIP2, EPHB2, EXTL3, KLHL25, MRPL32, IFI16, MAP3K5,
SPRYD3, PLXNA1, DTX2, GATA6, TMSB4Y, TCF7, KLF5, MICOS10, XRCC5, IRAK2, EHMT1, BACE2, XYLT2, HMGA2, NREP, ORAI2, WASL, FRMD4B, GNL2, LAD1, PTBP1, ARPC2, SH3GL3, DICER1, RNASEH2A,
THY1, NUFIP2, CBLL1, MYC, RAB11FIP4, TM4SF1, MMP7, STAT1, TEAD2, ARHGDIA, BRCA1, PCSK6, SEPTIN9, ESRP1, PKP1, SH3BGRL3, APOL6, ADAT1, MGST1, GSTP1, PLEKHG6, RCAN1, TRUB2, GPR39, SACK1B,
THUMPD3, NXN, FADS2, DNMT3A, LCN2, JAGN1, ACO2, KCTD3, ARK2C, NIBAN2, B4GALT1, ITPK1, MAPKBP1, PIK3C2B, RBM47, SIMC1, SYNGAP1, BCAR1, MARCKS, VGLL2, LYPLA2, SPG11, SPOCD1, SEMA3A, PLEKHG5,
THSD4, DNAJA4, TSTD2, ERAL1, ARHGEF35, TTLL4, GYS1, HOXD10, NPTN, SLC25A5, SOX13, CTSH, TDG, IGSF9, GABPB1, RRP1B, PRDM1, WNT7B, TBC1D13, SLC5A6, DENND4C, FGFBP1, ZSWIM4, GLI3, C2CD2,
IL1B, ABCA1, ASAP2, EHD4, NPC2, PPP1R14B, CNKSR1, SOAT2, ATIC, STAT5B, POLD2, TXLNA, EPHA1, CDK14, RPS20, XPR1, HNRNPUL1, STAP2, SPNS1, P2RY2, DDX3X, SORBS2, ARID5B, HJURP, B4GALT3,
LDLRAP1, PIR, SH2D3A, PJA1, CD55, TLE3, SUPT6H, FAM110C, ANKIB1, SZRD1, TTF1, KNTC1, SCAMP5, STK17A, HTRA1, NT5DC2, KIAA1549L, HOXD11, ELF4, SEMA4D, CAV2, ASTN1, PLXNB2, FERMT1, TLR2,
ZC4H2, MXRA5, MPP3, SYPL1, PTPRU, CORIN, KITLG, PRB3, PTPRE, PLSCR1, SPOCK1, BARD1, ALDH3A2, TRIP13, FANCG, SMURF1, ADAMTS9, PLEKHG2, CANT1, ARHGAP24, TMEM154, XRCC6, MYO10, PLK3, TMEM51,
NEFL, GPR153, PRMT2IP, EIF1AY, UGT1A1, ST6GAL1, FDFT1, LDAH, ATP13A1, PTGFRN, UNC93B1, STEAP1, ZMIZ1, TSPAN13, CRYBG2, IDH1, RBBP4, ST14, ATXN7L3, ZNF3, TNFRSF14, RASEF, NHSL1, TNNC1, VAMP8,
ATP5F1E, FMNL2, DIAPH1, HS6ST1, TAGLN2, SRPX2, TINAGL1, ARHGEF37, PGLYRP4, SLFN5, RCC2, SEMA4B, RPS6KC1, CELSR1, NUDCD3, IGFBP4, PITRM1, FKBP7, GALNT3, LASP1, KDM2A, HAT1, EPN3, GLIPR2, ARPC1A,
KDM6A, LHFPL3, PTGES, GALNT6, INPP1, TATDN2, CD276, PDE8A, STK11IP, GDA, TFCP2, BMF, PRAG1, TRAF3IP2, KYNU, SERPINB2, NETO1, BCR, RPL37, ZNF649, TICRR, ZBTB7B, DACT2, HTATSF1, DSTN,
GNB2, ANTXR2, CORO2A, ZNF395, TUBA4A, KIDINS220, FOXN3, ERG28, SEC16A, SPAG5, EPS8, GOLIM4, CDC6, WFDC2, OSBPL10, URGCP, RUNX1, DCBLD1, PER2, FOCAD, RARS1, ATP1B1, PTPRG, CHST15, GLIS3,
LRATD1, SHROOM2, SMYD2, CASKIN2, SCEL, VSNL1, SHB, PSMB2, TRIM22, NGFR, MED16, RNF43, CENPO, COL4A6, TSEN2, TBC1D16, ZNF92, AP1B1, SYNJ2, LRP12, MMD, SLC7A8, IGF2BP3, CCL13, BCL9L,
WIPF2, U2AF1, SLC45A4, POP7, SNX18, CTDSPL, PBX1, VOPP1, GCC1, MEX3A, ENC1, REXO2, GSN, LFNG, NAA40, GNB1L, MACC1, PTPRK, POT1, DDOST, DPH2, ABTB2, CAPZB, VDR, FRMD4A,
EIF3B, ARHGEF16, BBLN, PSMD3, HIC2, MANEAL, HRAS, RALGDS, PHLDA3, RBPMS, PTN, TPGS2, SLC16A2, TBCD, MEGF9, F11R, TTC39C, LUZP1, CNDP2, DNAJC2, LRIF1, STMN3, MDK, ZDHHC12, NTN4,
IMPDH1, KMT2E, TP53, DLX5, PRDX2, ESRP2, SERINC5, LDLR, NELFCD, RGMA, CTSV, ATPSCKMT, EFNB2, MECOM, ATL2, KLK6, LRRN1, SLC2A1, COTL1, URM1, GBP2, PPIL2, TP73, RRM1, ZBTB5,
SLC43A3, EDARADD, HMGCS1, SMOC2, FUT8, S100A11, CXCL1, NT5C3A, SLC25A21, CRMP1, PLPP2, SMIM29, GJB6, AK4, BIRC3, TRIM16, DAB2IP, SPTBN2, PSMB3, SH3YL1, PLCXD2, LRWD1, TMEM248, NF2, HEBP2,
EYA2, SLC45A3, PIGO, CDC50B, RBM28, MAP7, CORO1A, CDCA4, ARAP3, BAG1, BEND5, FRMD8, LGALS9, SNRPE, FANCB, BZW2, MFSD2A, TNFRSF11B, ERAP2, FPGS, ACTL6A, SLC8B1, HIVEP2, DDX52, LRP5,
AFAP1, TOMM5, APMAP, NECTIN1, KNOP1, RPE, FAM222B, PPIA, PNPLA8, KIAA1217, PALLD, CEP152, KLHL13, YWHAQ, IRF2BP2, MKRN2, COX16, NRP2, GATA3, PUS7, ADGRF1, FHIP1A, ZNF253, APOBEC3C, LDHD,
TAF6, USF1, DSG3, PIGS, KLK8, BID, DOT1L, TET3, TMEM237, BRK1, NOMO3, PDIA4, RBM14-RBM4, MIER2, LYPD6, TNIK, RRM2, FDPS, LAMA4, CAPN1, MED24, SLC12A2, PCDHGC3, IRS1, GBA2,
CCNYL1, ETV6, FUBP1, NASP, CENPK, GALNT2, SEC61B, MLH3, CAMSAP3, MEIS2, RAB1B, BAIAP2L1, PRSS22, TRAT1, CTNND1, PRRG4, CRISPLD2, WWTR1, SMARCD1, ALDH1A3, JAG1, UBXN10, EEIG1, NUP210, AGPAT3,
WDR5, HADH, NHSL3, C3, TUBB, FMN1, BMP4, CACNG7, DHRS3, SBK1, MAN1A1, SMARCE1, C1orf159, GPC1, SPINT2, SERPINB9, ONECUT2, GRB7, LAMC2, KLK9, FANCD2, UTP25, CPA4, ATP5MC3, SAMD9,
PRMT1, SLC37A1, EPHB4, PTRH2, HSD17B7, CARD6, CAMK2N1, ITPRID2, MICAL2, LRRC1, MRPS17, SPRR1B, SERPINA1, PRPS2, KLK5, SLC38A1, RARG, ALCAM, ZFP36L2, ATMIN, EPB41L1, DYNC2I2, SYT12, NME1, CSRP2,
DIP2B, ANGEL1, LMBR1, CRYBG1, TBX3, ARHGAP32, ERVK3-1, HDGF, MYO5C, SOX4, IDH2, TCF7L1, STX6, TENM4, ANK3, MMP13, HNRNPH1, B3GNT3, NFX1, CHST11, VHL, CD46, CLSPN, ANKEF1, WNT5A,
DCAF7, FASN, PERP, LINS1, BLVRA, RIC1, DDX23, BRD9, DDB2, GNA15, SACK1A, SFXN1, PLXDC2, TNFRSF21, SFT2D2, DPP3, PABIR2, F2RL1, GNPDA1, TRAF4, MFN2, RINT1, MYO18A, ISG20L2, CLCA4,
HDAC9, S100A9, MAP3K9, EPAS1, ITPR2, GOLGA7B, NAGK, ATAD5, MCC, RPL23, AIG1, PPIH, SNAI2, NUP205, TES, STAT6, SLC25A25, TRIM14, RSL24D1, HMGB1, CLN6, NF1, UBAP1, PTPRA, GJB3,
TMEM98, SVIL, BCL7A, PHLDB3, TFPI, NUP62, FOXQ1, DLG5, OPN3, FASTKD4, PLAUR, STAT3, GGA2, HOXA9, DPYSL3, TADA3, C12orf56, RPL9, EEPD1, ZFAND5, RORA, DLG1, DBNL, RXRA, NFKBIA,
RNF19B, HILPDA, ALPP, SEMA7A, NACC1, THAP5, PELI2, PDLIM4, PTGES2, CADM4, NUP50, TNPO2, CLDN7, B3GNT7, CLDN1, NDUFS1, ATP5MF, PMEPA1, SLCO3A1, ODF2, TSPAN1, TYRO3, SLC19A1, GNG4, SERPINE2,
ZNF207, INAVA, MST1R, ARPC4-TTLL3, FRMPD4, DDX24, AUP1, OTUB1, PSMA7, AGRN, GPAT2, PIK3R3, PROM2, TECR, ANKRD13B, HMCN1, SMAD6, TRIM32, CXCL8, ANKS6, PSMA4, PSMC4, MGA, ARSJ, MDFI,
ATP6V0B, KLHL21, POLR2E, SREBF2, SPRR2D, PROC, SCPEP1, RPL28, UNC13D, MAP3K4, EXOC6B, GRB10, OAS3, NSUN2, GRWD1, CHAF1B, KANSL1, LSM5, RBL1, FLAD1, NDUFS5, CXCL16, ADH1C, SLC6A6, KRT17,
LIMD2, EFHD2, ZNF175, SRP14, PADI2, AKAP1, OGG1, AGA, EPPK1, PPL, MMP1, ZC3H12A, NCBP1, SCAF1, ERMARD, PHC2, RIPK4, ARL4C, INCENP, MACROH2A1, B3GNT5, SMAD3, FAM3C, PPP6R1, ILF3,
IFNLR1, STON2, DHCR7, TUBGCP4, PCDH1, ADGRG1, TENT4A, ADGRF4, IFITM1, PRR14L, ABRACL, PSPC1, FAR2, AMER1, CARD10, FAM20C, TBC1D8, SDC1, ABHD17C, COL5A2, TAB3, A4GALT, FIBP, MARCKSL1, ATP5MC1,
SPINT1, RAP2B, VGLL4, TOMM70, NR6A1, PTPN14, RAB5C, CCDC88C, SLC22A3, SAAL1, CACNG4, TMEM201, DSE, UPP1, ARHGEF19, MSANTD3-TMEFF1, MYD88, TMEM184B, FBLIM1, TRMT10C, MYO5B, THSD7B, WDR75, U2SURP, CASK,
KIAA1549, AQP3, SH3TC1, SRRT, CDKAL1, NEDD4L, TMSB4X, CTSD, LPL, TRIM29, ZDHHC9, PABPC4, CHCHD2, SMPD1, VASH2, BRIP1, EIF5AL1, ABCC3, ITGA3, KCNS3, PRSS8, ARF3, PSME3, MMP10, AOPEP,
ZDHHC13, H3-3B, BNC2, IVNS1ABP, CACNA2D3, ITPKC, RNF138, CST3, RARA, FIRRM, DROSHA, AFAP1L2, DEDD2, SGK1, F2R, L3MBTL3, RNPEP, CASZ1, FXYD3, SMOX, COL12A1, UNC5B, SCNN1A, TBK1, EVA1A,
MAST4, TANC1, DOCK4, RAPGEF5, URB2, FANCI, CNN2, HOXA5, FKBP15, PDZD2, SLC9A7, ARPC1B, PIKFYVE, FURIN, ACKR3, CTPS2
